Organism: Homo sapiens
Source: Harmonizome dataset LINCS L1000 CMAP CRISPR Knockout Consensus Signatures
Set type: gene perturbation
Association: gene-gene associations by differential expression of gene A following perturbation of gene B
Measurement: gene expression by L1000 assay

Increased expression (249):
S100P, TCN1, GPRC5A, SLPI, CXCL8, PI3, CA12, TRIM29, LTF, IKBKE, LCN2, KLK10, AKR1B10, TGM2, S100A9, S100A7, LAMC2, SERPINA1, TNFAIP3, GPX2, RARRES1, CXCL13, FCGBP, FXYD3, HSPB1,
SAT1, ISG20, IFI27, XIC, SPRR3, C1S, KRT6A, CLTB, MAGEA3, MXRA5, KYNU, SERPINB5, CDKN1A, PLAUR, KRT14, MAFB, PDZK1IP1, GBP2, PALLD, KRT17, RELB, POU2AF1, MAN1C1, TM4SF1, KRT6B,
BMP4, TEX10, TNFSF10, MMP12, MUC5B, CXCL5, ANXA1, CAMK2N1, AKAP12, CFB, C3, SLC2A1, RHCG, S100A8, RALB, LXN, LAMB3, CTSB, MMP7, LGALS3BP, KRT13, SPOCK2, H2AC6, FXYD5, ADM,
ASAP2, ETHE1, ITGB4, MFSD1, MAL, NEBL, AKT3, COG7, KRT5, TMEM176B, NTRK2, SCNN1A, LYPD3, RBM34, TMEM176A, CD14, NELL2, PIK3IP1, DSG3, TP53I3, KLK6, ABLIM1, ZBED2, HERC6, PLAT,
CHGB, SCPEP1, S100A11, AOC1, SFRP1, AIM2, IL1RN, ENTPD1, XPO7, H2BC5, FOSB, APOL1, CSTA, TFF1, FABP5, HBEGF, CCNA1, JAG1, ITGA6, RRAGD, C1R, SMAD2, IFI16, KLHL24, ALOX5AP,
PLTP, FN1, MINK1, CDH1, CD27, WDR7, OPTN, CCN2, TGFA, NDRG1, TSPAN1, IFI44L, CD3D, DEFB4A, IL2RG, CCL20, MVP, MX2, BHLHE41, CEACAM5, ST6GAL1, KRT7, FNDC3B, BIK, CEACAM7,
MAFF, SPATS2L, FGF1, DNAJB9, GALNT3, PSCA, HLA-DQA1, DEPP1, CALB1, ACP5, SAMD9, MT1X, GABRP, ELF1, ARHGEF3, ZNF185, COTL1, SLC4A1, SLC18A1, KRT16, S100A2, ABCA1, FGFBP1, CDH3, SLC31A2,
TSPO, GM2A, ATF3, JCHAIN, JUNB, MAP4K4, SOX9, TMPRSS4, ASXL2, SERPINB4, SERPINA3, SPRR1B, CHD7, GJB3, NT5E, CXCL10, IRS2, GPR137B, NRCAM, AK1, COL6A3, IFIT1, LAMA3, CSTB, PLAU,
ID3, LY96, PADI2, RTP4, EYA2, TNIP1, UBE2L6, PRNP, SLC7A7, IL32, GNAS, SERPINB1, FIS1, LYST, FERMT1, WIPI1, GPI, SERPINB3, MTUS1, GALNT2, RNF167, SMC1A, HK2, IRF6, UCP2,
ALDH3B1, FOXO1, EHBP1, OLFML2A, ATOX1, RABAC1, HSD11B2, KLF5, EMP1, SERPINB2, TNFSF13, TMEM140, P4HA2, CNOT4, CLDN7, FAR2, PMEPA1, CD53, OLFM4, MT2A, FYB1, KRT15, CEACAM6, GSTM2

Decreased expression (249):
RNPS1, RPS4Y1, EIF1AY, TIMM22, DNAJA3, TMSB15A, KDM5D, DLK1, SPRED2, SCGB1D2, SLC3A1, APOA1, DDAH1, NOTCH2NLA, FGFR1, ARHGAP29, CASP2, MYBL1, REEP1, SLC38A1, HS2ST1, CD1E, LGR4, FASN, HOPX,
IRX5, BCHE, NPTX2, PDZK1, TSPYL5, COMP, IMPA2, GSTM3, PSPH, CHAC1, SCGB2A1, ENPP1, PDPK1, DEGS1, GLO1, COL4A3, GUSBP3, APOB, SCUBE2, ABCC4, OIP5, NFATC3, CLGN, COL2A1, RNF115,
HELLS, WASF1, PKP2, NUSAP1, APOD, CHKB, IGFBP1, RAD51AP1, NVL, ADAT1, FHL1, DDX3Y, USP13, DPP4, TEX30, UGT2A3, TPSAB1, MAP7, NXN, GREB1, FGFR3, NMU, CILP, CRIP2, LDOC1,
ZNF329, BEX3, CTH, SPRY1, CCNB2, LAMP5, DSC1, EMX2, NECTIN3, NUTF2, CDC7, SPC25, CBX3, CIT, ADGRG2, THAP12, FANCG, FBXO5, APOA2, ELOVL5, PRR11, AGPAT5, FBXO11, SCGB2A2, LY6E,
MTCL1, CNN3, NRGN, KRAS, POLE2, THOC6, APOC3, GSTA1, PDLIM3, PXDN, FZD5, GJA1, C7, POGLUT2, HBS1L, LCE2B, YEATS4, NPM3, H2AX, TRAPPC4, E2F8, GTSE1, SLC38A2, KCNE4, FEN1,
SLC1A1, TACC1, NEIL3, SPAG16, BCAT2, GNAO1, PIMREG, CPE, CDCA4, NBPF10, LYZ, DLGAP5, PAK1IP1, ZNF160, ACAD8, TRA2A, HBB, PRKD3, TAF11, PTGER3, FCER1A, MB, PPP1CB, BCAT1, GSTT1,
ANKRD11, USP9Y, TTTY15, CTBP1, DEK, PXMP2, KIF14, CADPS2, DCAF10, TMA16, THAP9-AS1, KIF20A, ZNF468, NR1H4, ZNF239, WT1, KCNK3, SRSF7, GUSB, ORC1, MYBPC1, GLS, GPSM2, ELOVL4, HSD11B1,
SLBP, TSPAN13, NUP160, RASGRP2, SIVA1, CITED2, FXYD2, HNRNPL, TUBA3D, MAD2L1, KRT2, FASTKD3, NCAPD3, CDT1, FOXM1, TSPAN12, C17orf75, CDKN3, BIRC5, GPR37, SLC37A4, CCZ1B, LIN7C, NR5A2, DAPK1,
BDNF, PSRC1, CD40, RPA3, CGRRF1, NPTX1, SLCO4C1, PTP4A3, PPM1B, CCND2, TMEM63A, LBR, ABCD3, SCAF4, ADO, FXYD6, SC5D, MBL2, RTN2, TM7SF2, SRP9, SLC25A16, SEPTIN10, PRKAR2B, DTYMK,
PLA1A, SETMAR, HMGB2, ANXA4, IPO5, VANGL1, TARDBP, RBM3, LPCAT1, RNF38, STRN3, CCL15, DPT, PCGF3, TMEM14B, CALML5, ARNT2, CCT2, CELF1, CGA, ELN, GNMT, TK1, SFTPA2

Gene list: H3C8
H3 clustered histone 8 (NCBI Entrez Gene Database, 8355)
Link: https://ncbi.nlm.nih.gov/gene/8355
